# KLHDC8A

Organism: Homo sapiens
Source: CM4AI KOLF21J CRISPRi Gene Perturbation Atlas, Harmonizome

Up-regulated genes (248):
AADACL3, ABCA6, ADAMTSL2, ALG10B, ANKRD61, ANKRD7, APOL3, ARSH, ASB4, ASCL3, ASPA, ATP1A4, BIRC7, C10orf67, C1QTNF2, C22orf15, C5orf52, C7orf57, CABLES2, CACNG3, CALHM3, CALHM4, CAP1, CARNS1, CBLIF,
CCDC154, CCDC183, CCDC92, CCR3, CD14, CD320, CFAP299, CFAP54, CFAP65, CFAP77, CFC1, CHRNA10, CIROZ, CITED1, CITED2, CLCA1, CLCA2, COX7C, CPLX3, CRIPTO3, CTNNBL1, CTSK, CXCL14, CXCR2, CYP2A6,
CYP2F1, CYP8B1, DCAF12L2, DDX47, DEPP1, DHRS7C, DNAJC5B, DQX1, DRC1, DRC12, DRP2, DUSP29, EBI3, ECE2, EDAR, EGR2, ENDOU, ERN2, ERVFRD-1, EVPL, FABP12, FAM181B, FAM187B, FCER1G, FOSB,
FRK, FSCN2, FUNDC2, FUS, FYB1, GALNT5, GCOM1, GDF5, GFY, GMNC, GNAT2, GNGT2, GP1BA, GPN3, GPR158, GPR19, GRID1, GRIK1, HAMP, HBP1, HDAC4, HELLS, HERC5, HSPB6, IFITM10,
IGFBP5, IL12A, IL36G, IL4I1, INSYN2A, ITGB3, ITIH2, KCNA2, KCNE2, LACC1, LCT, LMNB1, LMTK1, LOC114841035, LRRIQ4, LSMEM1, LYVE1, MAMDC4, MEP1A, MISP, MIXL1, MMP3, MOS, MOV10L1, MROH9,
MTA1, MTTP, MXRA5, MYOC, MYOM3, NIPAL4, NLRC3, NOTUM, NOX3, NSMAF, NXPH3, NXPH4, OOSP4A, OPRK1, OPRL1, OR2AG1, OR51B5, OR52A5, OTOP2, P2RX3, P2RY6, PABPC4L, PACSIN3, PADI4, PAGR1,
PAICS, PCDH8, PCDHGA9, PCDHGB5, PDCD1, PDZD9, PF4V1, PGM2L1, PGR, PHOX2A, PIGZ, PIH1D2, PLA2G4C, PLIN2, PNP, POFUT1, POU4F3, PRDM15, PRR20G, PSD, PSORS1C1, PTGER3, PTGS1, PTTG2, PXN,
RAB11B, RAB11FIP4, RASGRF1, RBM20, REC114, RGPD3, RHAG, RNF222, RNF227, RNPC3, RPS19, SAG, SERPINA10, SERPINA12, SERPINB5, SHISA3, SIM2, SIVA1, SLAMF6, SLC1A6, SLC22A1, SLC22A10, SLC22A9, SLC27A5, SLC32A1,
SLC35D3, SLC38A8, SLC39A7, SLC68A1, SPATA31G1, SPDYE6, SPMAP2, SQOR, SRSF3, STAP1, STMN4, STRIT1, SUN3, SUPT20HL1, SV2C, TAS2R1, TAS2R13, TCAP, TCTN1, TDRD10, TENT5D, TIAM1, TIMD4, TIPRL, TM4SF1,
TMEM154, TMEM254, TMEM275, TMPRSS11F, TP53INP2, TPH1, TPPP, TRIM29, TRPV6, TSHZ2, TTLL13, TUBG1, UFSP1, ULBP2, UTS2B, VAX2, VWA3B, WDR93, XPNPEP3, ZC3H11C, ZDHHC22, ZFP57, ZPLD1
